Gene list: Intersection Of Human And Mouse Htt-interacting Proteins Identified By Pull Down Assay PMID17500595
Species: Homo sapiens
Database: Enrichr library HDSigDB Human 2021
Study: PMID:17500595
Set type: gene signatures collected for Huntington's disease research
Resource: https://www.hdinhd.org/

Genes (126):
- OPCML (opioid binding protein/cell adhesion molecule like)
- COX6C (cytochrome c oxidase subunit 6C)
- MT-CO2 (mitochondrially encoded cytochrome c oxidase II)
- SIRPA (signal regulatory protein alpha)
- VDAC3 (voltage dependent anion channel 3)
- NDUFA8 (NADH:ubiquinone oxidoreductase subunit A8)
- SLC6A1 (solute carrier family 6 member 1)
- COX6B1 (cytochrome c oxidase subunit 6B1)
- UQCRC1 (ubiquinol-cytochrome c reductase core protein 1)
- ACADL (acyl-CoA dehydrogenase long chain)
- BASP1 (brain abundant membrane attached signal protein 1)
- GNAZ (G protein subunit alpha z)
- CHCHD2P9 (coiled-coil-helix-coiled-coil-helix domain containing 2 pseudogene 9)
- NPTN (neuroplastin)
- SYT1 (synaptotagmin 1)
- LDHA (lactate dehydrogenase A)
- LANCL1 (LanC like glutathione S-transferase 1)
- SYP (synaptophysin)
- HADHA (hydroxyacyl-CoA dehydrogenase trifunctional multienzyme complex subunit alpha)
- CDH13 (cadherin 13)
- GNAO1 (G protein subunit alpha o1)
- SEPTIN7 (septin 7)
- NDUFV1 (NADH:ubiquinone oxidoreductase core subunit V1)
- CHCHD3 (coiled-coil-helix-coiled-coil-helix domain containing 3)
- NDUFB9 (NADH:ubiquinone oxidoreductase subunit B9)
- ITPR1 (inositol 1,4,5-trisphosphate receptor type 1)
- CS (citrate synthase)
- STX1B (syntaxin 1B)
- PRNP (prion protein (Kanno blood group))
- EPB41 (erythrocyte membrane protein band 4.1)
- AOC3 (amine oxidase copper containing 3)
- ATP5F1D (ATP synthase F1 subunit delta)
- VDAC1 (voltage dependent anion channel 1)
- NDUFS1 (NADH:ubiquinone oxidoreductase core subunit S1)
- STX1A (syntaxin 1A)
- ETFB (electron transfer flavoprotein subunit beta)
- SRP9 (signal recognition particle 9)
- CKM (creatine kinase, M-type)
- PLP1 (proteolipid protein 1)
- HNRNPCL2 (heterogeneous nuclear ribonucleoprotein C like 2)
- FBN2 (fibrillin 2)
- BCAP31 (B cell receptor associated protein 31)
- THY1 (Thy-1 cell surface antigen)
- PKM (pyruvate kinase M1/2)
- CD36 (CD36 molecule (CD36 blood group))
- SLC25A11 (solute carrier family 25 member 11)
- PHB2 (prohibitin 2)
- MTX1 (metaxin 1)
- SNAP25 (synaptosome associated protein 25)
- CPT1B (carnitine palmitoyltransferase 1B)
- CHCHD2 (coiled-coil-helix-coiled-coil-helix domain containing 2)
- ALPL (alkaline phosphatase, biomineralization associated)
- CAVIN1 (caveolae associated protein 1)
- DDB1 (damage specific DNA binding protein 1)
- SLC25A3 (solute carrier family 25 member 3)
- STIP1 (stress induced phosphoprotein 1)
- NDUFS3 (NADH:ubiquinone oxidoreductase core subunit S3)
- DYNC1H1 (dynein cytoplasmic 1 heavy chain 1)
- CD59 (CD59 molecule (CD59 blood group))
- PLIN4 (perilipin 4)
- CACNA2D1 (calcium voltage-gated channel auxiliary subunit alpha2delta 1)
- VDAC2 (voltage dependent anion channel 2)
- NDUFA13 (NADH:ubiquinone oxidoreductase subunit A13)
- AMPD1 (adenosine monophosphate deaminase 1)
- HNRNPC (heterogeneous nuclear ribonucleoprotein C)
- ATP1B1 (ATPase Na+/K+ transporting subunit beta 1)
- CMC1 (C-X9-C motif containing 1)
- UQCRC2 (ubiquinol-cytochrome c reductase core protein 2)
- SFXN3 (sideroflexin 3)
- RAB3A (RAB3A, member RAS oncogene family)
- DLD (dihydrolipoamide dehydrogenase)
- CNP (2',3'-cyclic nucleotide 3' phosphodiesterase)
- JPH2 (junctophilin 2)
- GNB1 (G protein subunit beta 1)
- SLC1A2 (solute carrier family 1 member 2)
- SPTAN1 (spectrin alpha, non-erythrocytic 1)
- HNRNPCL4 (heterogeneous nuclear ribonucleoprotein C like 4)
- DLST (dihydrolipoamide S-succinyltransferase)
- ATP5PO (ATP synthase peripheral stalk subunit OSCP)
- NEGR1 (neuronal growth regulator 1)
- SYN1 (synapsin I)
- LUC7L2 (LUC7 like 2, pre-mRNA splicing factor)
- ALDOC (aldolase, fructose-bisphosphate C)
- NDUFV2 (NADH:ubiquinone oxidoreductase core subunit V2)
- DPYSL2 (dihydropyrimidinase like 2)
- YWHAG (tyrosine 3-monooxygenase/tryptophan 5-monooxygenase activation protein gamma)
- LDHB (lactate dehydrogenase B)
- MT-CO3 (mitochondrially encoded cytochrome c oxidase III)
- UQCRHL (ubiquinol-cytochrome c reductase hinge protein like)
- IMMT (inner membrane mitochondrial protein)
- CCT6A (chaperonin containing TCP1 subunit 6A)
- GPM6A (glycoprotein M6A)
- SPAG1 (sperm associated antigen 1)
- HNRNPCL1 (heterogeneous nuclear ribonucleoprotein C like 1)
- COX6A1 (cytochrome c oxidase subunit 6A1)
- ASPH (aspartate beta-hydroxylase)
- EPB41L1 (erythrocyte membrane protein band 4.1 like 1)
- CENPV (centromere protein V)
- TPP1 (tripeptidyl peptidase 1)
- NDUFB10 (NADH:ubiquinone oxidoreductase subunit B10)
- ENO1 (enolase 1)
- ENO3 (enolase 3)
- UQCRH (ubiquinol-cytochrome c reductase hinge protein)
- GFAP (glial fibrillary acidic protein)
- ALDOA (aldolase, fructose-bisphosphate A)
- RAC1 (Rac family small GTPase 1)
- NDUFA9 (NADH:ubiquinone oxidoreductase subunit A9)
- CNTN1 (contactin 1)
- COX5A (cytochrome c oxidase subunit 5A)
- NTM (neurotrimin)
- GNB2 (G protein subunit beta 2)
- CLTC (clathrin heavy chain)
- DIRAS2 (DIRAS family GTPase 2)
- COX5B (cytochrome c oxidase subunit 5B)
- CCT8 (chaperonin containing TCP1 subunit 8)
- MOG (myelin oligodendrocyte glycoprotein)
- CYC1 (cytochrome c1)
- MDH1 (malate dehydrogenase 1)
- SYT2 (synaptotagmin 2)
- EEF1D (eukaryotic translation elongation factor 1 delta)
- HSD17B10 (hydroxysteroid 17-beta dehydrogenase 10)
- STXBP1 (syntaxin binding protein 1)
- CA4 (carbonic anhydrase 4)
- LSAMP (limbic system associated membrane protein)
- DLAT (dihydrolipoamide S-acetyltransferase)
- NDUFS5 (NADH:ubiquinone oxidoreductase subunit S5)
